# Genes Down-Regulated In Bna4 Suppressor Deletion In Htt103Q Yeasts Vs Control Htt25Q Strain GSE18644

Organism: Homo sapiens
Source: Enrichr library HDSigDB Human 2021
Set type: gene signatures collected for Huntington's disease research
Resource: https://www.hdinhd.org/

Genes (1208):
RPUSD2, COG3, PI4KB, RAB11A, CDK5, SMC3, TXNL4A, PRC1, POP1, ATP6V0A2, PPP2CB, ING3, RPS26P11, PPP2R2A, FIG4, GAPDHS, CPSF4, COPA, CTPS2, CHCHD2, SLC25A39, CTSA, UBA52, DCPS, EMC3,
AGXT, AGL, IMMP1L, LARS2, TRIP12, BCS1L, ATG9B, GUK1, TRIP10, SEC24A, SUPT16H, FDPS, LSM3, SEC24C, STX7, GYS1, CHAC1, PTGR2, NAALADL2, CLTC, SNRPF, AP2S1, EXOC6B, ZDHHC17, KPNB1,
PAK1, ATP2B2, ERCC5, ROMO1, HSD17B12, THUMPD1, COX6A2, RAB13, PBDC1, NPRL3, HSPH1, PFKFB2, ALDH1A2, MCM6, AARS2, COPB2, FGGY, POLR2D, PARL, ISYNA1, RPS28, OSBPL6, ENPP6, PNKD, LSM1,
NCBP2, LYRM4, RAD54B, UBE2V2, SNX3, GGT3P, DNAJC21, VPS13C, ELP2, POLG, ERCC4, MECR, TBCB, PPP3CC, SMARCD2, ALDH3B2, WDR48, PPP3CB, RPS15, HIP1, SYNJ2, SUCLG1, POLA2, NTMT1, SEC24B,
RPS9, MYH15, COPZ2, SEC24D, FNBP1, ATP10D, CDK7, CDC14C, PEX13, SNRPGP15, POLR1B, RPS26, MAPK7, ATP5PD, EIF4E, MRPS16, TAF5, SLC25A5, TUBG2, LONP1, SLC25A26, ALG14, SMARCA5, DCAF7, ARPC2,
TBL1X, RGN, NARS2, MRPL12, LDHD, SNRPG, CTDSP1, GNAQ, BOLA3, ABHD1, MYH3, POP4, MICOS10, NME3, PTPRF, PPIP5K1, IPO7, TAF7, PRPF8, ANAPC5, H2AZ2, HSPA9, BECN1, POLR2A, PCNA,
SLC15A1, TMCO4, PSMB2, NCAPD2, OSBPL5, POLA1, TRAPPC10, SAE1, AMPD2, PLPP4, PRELID3B, SLC2A13, CDC14B, ARHGDIA, IPO11, MYO5B, COX6A1, YKT6, AKR1E2, PSMD4, PGAP1, ALDH4A1, ATP13A3, DHRS11, CDC50A,
MED21, MTRFR, FDXR, PSMA2, ABCC1, RAB1A, PPP6R3, TPT1P8, TACO1, PLK1, GTF3C3, PYCR1, MYL6, FRYL, SELENOO, SNRPE, RPL7L1, SLC25A3, AMPD1, ATP5F1D, ENPP5, MYH10, LIPT2, TUBG1, KDM5B,
SOD2, STT3B, CHKB, PAK3, EEF1A2, CUL1, WDR89, CYB5R2, CFDP1, CHCHD10, CDC14A, ATAD2B, PRKAR2B, PPIF, ACBD7, PSMB3, MON1A, VPS28, EXOC1, CWC22, PDPK1, VPS13A, SLC8B1, NEK2, SGPL1,
ABHD3, RAD51, METTL14, TUBGCP2, PIP5K1A, CHMP6, CTPS1, WDR6, TRIAP1, RPL10A, MRPL11, MRPL32, PPP2R1A, NME2P1, RPL4, NAA11, RHOA, PDCD5, COX5B, YEATS4, NEDD4L, LIG1, PAN2, CHAF1B, AK4,
PIP4K2C, ACTR1B, USO1, MTRF1, SERF1A, PSMD6, RPL14, AP1M2, SELENOI, HSPA4, VPS4B, SRPK3, WDR24, ACTR1A, PGM5, NME2, UBR1, OSBPL8, ATP2C1, DAD1, SOD1, CDC5L, HAGHL, SYNJ1, ACTR8,
GCK, COQ8B, UBQLNL, EDF1, PRKAR2A, CAPZA1, PI4K2A, PRKAR1B, ACSS2, WDR59, STXBP5L, GMIP, TVP23C-CDRT4, SEC31B, SSU72, PASK, CALR, COQ8A, PMS2, USP14, CLUH, TBL1Y, DYNLL1, SNX25, GPCPD1,
VPS33A, WIPI2, EIF2AK4, VPS4A, UBC, ALDH3A2, PNPLA6, RPL12, MYL4, BDP1, CDS1, SERF1B, RWDD1, SCYL1, GMFB, EXOC8, DNM1L, PRKAA2, NUF2, PRKCE, MTRF1L, RPL37AP8, ATP10A, SLC47A2, EIF4E1B,
CNN2, SNX2, MDP1, CHCHD2P9, GNAL, EVI5L, D2HGDH, USP12, HTATSF1, TAF13, STK38L, UBR2, RICTOR, TUBA1A, MTIF2, XPNPEP2, DHX8, ULK2, TIMM8B, CHPT1, SUPT5H, GNA12, PIK3C3, PDPK2P, SDHAF3,
ACSF3, TUBA1C, PI4K2B, RPL17, TTC39A, GNPNAT1, STX18, TAF9, AIMP1, SPO11, RABGAP1, GBF1, HSPE1, CNOT6, CHCHD4, MYL6B, GGA2, XYLB, PEX11B, GPX4, SF3B3, CHTF18, PRKACA, SMPDL3B, TAGLN2,
KAT5, FRY, PEBP1, AGPAT3, CARNMT1, HSPA1L, AMMECR1L, HSPD1, LTN1, GOSR1, PPIP5K2, OGDHL, EMC1, UBB, HSPA2, NAALADL1, DBI, RPP30, RAB8B, CHMP1B, VPS11, HSP90AB1, CHAC2, SLC2A1, TVP23A,
NAXE, CTNS, DDX47, NIT2, DHX16, LSM8, ESPL1, RPL37A, AURKB, ARPC5L, AKR1B15, RPL26, ENO2, UBE2M, PPP2R5B, UPF2, CPSF3, SF3B2, PSMC4, IDH2, PPP5C, DOP1A, TPT1, ALDH3A1, MIOS,
ENO3, ATP6V0A1, GMFG, PEX1, PTPA, DIP2A, ALDH1A3, MTG2, SMC5, XPO1, RANBP6, MYO5A, VPS54, ARHGDIG, AMMECR1, DDX11L8, COX6B2, ORC5, NAPEPLD, FNBP1L, MED7, TVP23C, STAM, RHOT1, POLR2L,
PIAS4, DDX11, POLR3B, NPLOC4, SLC9A6, RPL32, HIKESHI, OVCA2, FOLH1B, EPN2, ALG3, CAB39, HSP90AB3P, ARL1, AP2A2, MYO5C, BMP2K, COQ2, FIGNL2, MRPL34, NFS1, RHOT2, SORT1, HAAO, TRMT10A,
MCCC1, TBL1XR1, UBQLN4, CYCS, STAG3, PYCR2, PAK2, ATP9B, AK6, ABCD2, GTF3C5, YME1L1, AKR1B10, TMEM184C, RPL23A, HDDC2, ORC4, IBA57, SIL1, GRAMD1A, PSMA4, ERCC8, PTGR1, VTI1B, ABCC2,
CPSF2, COX17, METAP1, MYH7, RPS10, PFKFB1, ECPAS, CNOT6L, TTC27, MYH6, PSPH, EXO1, RHOB, COQ7, PYGM, DCP2, OGDH, ALDH2, VBP1, IDNK, WIPI1, UBE2D1, HSPA8, IDH3A, RPS15A,
GGTLC2, EIF5, GTF2H4, UQCR10, NME1-NME2, PPP3CA, DOCK1, CNOT2, LUC7L2, GPX7, COPZ1, APIP, GNA11, EIF3B, MON2, PC, MRPL36, RPL27, ARL2, VTI1A, RPL22, TARBP1, PFKFB3, TWF1, PRMT5,
GLRX5, PPCDC, SIN3A, ABAT, SSRP1, TCIRG1, RPS3A, ABCC6, NIPBL, ACP1, ENO1, BCAP31, MYH7B, CHMP2A, ABCD1, DDX3X, NCAPG, AP1M1, TAF1L, ASNS, HEMK1, MRPS12, TELO2, WDHD1, ENPP3,
TOMM20, HSPA4L, HMCES, NDC80, RAB8A, PEX10, CDC37L1, RNF14, VARS2, MYH13, MAPK1, VPS33B, TUBA3C, DPP4, SIN3B, FKBP1A, PSMA3, STK24, YJEFN3, PIGB, MAPRE3, UGGT2, INO80, PLRG1, PRKAA1,
GRAMD1B, PI4KA, STT3A, PPAN-P2RY11, GUF1, PLPP5, PFKP, SLC2A3, STAM2, RPL29, RPRD1A, DPP10, RPL26L1, SLC47A1, TUBA1B, PNPO, TKFC, NPEPPS, TAF10, RPL18, SORL1, NME1, GPD1L, MYL1, LUC7L,
FARSA, POLR2B, PSMC1, KIF11, NUP98, ADCK2, MYO1E, AK3, RPL27A, GGTLC1, RPL39L, PPP2R5D, RAD54L, RPL24, CTDSP2, TAF1, RPS25, ATG9A, UQCRFS1, CENPE, PRDX6, PGLS, TIMM8A, SPHK1, SEC23B,
MNAT1, ARG2, CDK2, ATP6V1B1, CHEK2, AASS, DDI2, CTR9, KIFC1, ACSL1, DSCC1, HACL1, SNX12, FIGNL1, CHD1, HSP90AA4P, SGK2, SLC33A1, NUP155, PRPF4, IMMP2L, PGRMC2, PMPCA, RFC5, VPS18,
CHMP5, EIF3A, MYH9, FKBP1B, SMC1B, DRAP1, PYGB, GFER, SNAP91, SLC39A7, ELOC, POLR2J2, PRKAG3, CTDP1, UAP1, POLH, RANGRF, EFL1, CEPT1, NCBP1, PIKFYVE, BECN2, RFC1, CDK12, SEPTIN4,
WDR1, KMO, MCM7, FIGN, COPG2, OSBPL7, EXOC2, ATXN10, SCFD1, PPP6R2, RPA1, MSRB3, FKBP1C, NGLY1, ATP6V1G3, HSD17B3, AFG1L, BTAF1, MAD2L1, ATOX1, GPD1, APRT, GTPBP3, RPL9, IPO4,
PIGU, COX5A, SEC14L5, RPS6, CSNK2B, XPNPEP1, PEX5L, PRKAG1, AP1B1, ANAPC11, NME4, ISCA2, EARS2, MOGS, STX12, RPL35A, METAP2, SEC23A, UAP1L1, TUBA8, PCBP3, TRRAP, PRUNE1, HIRA, SLC25A40,
RABAC1, PNPLA7, MSH2, HSCB, RPL22L1, RCC1, BUB1B, TECRL, GK2, CHMP3, CAPZA3, DDX3Y, PRELID3A, MRPL13, OLA1, GSR, SRPRA, SLC25A12, RAB11B, TBCA, CDS2, GNA15, GANC, SEH1L, RBBP4,
PYGL, MTREX, SPHK2, HLCS, PIGN, CDC50B, RPS16, GGTLC3, HIPK2, ATP2B4, SDHA, PITRM1, TRMT112, FNTA, TUBGCP3, TPK1, ATIC, PFKM, TANGO2, PIGO, IARS2, NALCN, PIF1, CLN3, CMBL,
SKP1, TAF9B, EIF6, PLK2, MMS19, DIP2C, IMPA1, GANAB, POLR3K, RBMX2, DOT1L, PIGA, PGGHG, ENPP4, DYNLL2, ATP6V1B2, TOMM70, MCM3, VAPA, COX6B1, TDP1, ALDH3B1, DIP2B, SERGEF, CLGN,
COA4, RANBP3, NXF1, DNAJB1, CNOT1, ABCB10, EXOSC4, MAT2A, PRKAG2, CCT3, VPS72, MAT1A, ATP7A, SMARCA2, CAT, ALDH1B1, NIT1, HIPK3, SNRPD3, RHOC, STX16, GRTP1, SNRPD1, IWS1, WDR44,
MYO1F, MINPP1, IDH1, H2AZ1, CLINT1, ULK1, WRNIP1, MCM2, ABCC5, GCN1, MARCHF6, RRM1, CUX1, BLM, ENPP1, STRIP1, MAP2K5, MTOR, ACSS1, MAN2C1, NSDHL, BUD13, ATG2B, ELAC2, UGGT1,
ATAD2, PGM1, PGM2, MRE11, DERL1, PPP2R2B, ATP7B, FOLH1, AP2A1, GNA14, MED14, GAPDH, PGM2L1, LIG4, PLPBP, PDCD6IP, NPRL2, GRAMD1C, IQGAP2, GGT1, QARS1, NAXD, SARS2, HAO1, SLC2A14,
TRMT10B, HMGCR, TRIT1, SEC31A, PYCR3, RPS6KB2, MYL3, UQCRFS1P1, PPP2R5E, IPO5, SEL1L, PPP2CA, PEX6, NCBP2L, ARG1, ATP13A1, MSH3, TTC39C, NOL6, ATR, MTO1, DDI1, SLC39A13, UFD1, SNIP1,
TMEM115, NAT10, STK38, OAT, CHD2, PRKAB1, GRHPR, GLRX2, UPRT, ATP13A2, RPTOR, UCHL3, TPRKB, MPV17, THADA, PFKFB4, TRMT5, PPAN, PRKACB, AURKA, TNPO3, LDAH, AK4P3, RPL15, SUPT4H1,
YIPF1, YIPF6, HAO2, ATP6V1G1, UCHL1, DHX57, MAPRE1, RPS21, MYH14, CRLS1, TUFM, CRCP, ZC3H15, NPC1L1, TRMU, SRPK1, PPP2R1B, TECR, RPRD1B, TIMM10, VAPB, AURKC, COPG1, KLHDC4, MYH1,
PFKL, LSM12, SERF2, POLRMT, TAF2, TSG101, GNAO1, AFG3L2, GRPEL2, RPL7, NAALAD2, IQGAP3, ERCC2, AP3D1, SFT2D3, PIGZ, ABCC12, MAPRE2, IMPA2, GSS, SRXN1, CTDSPL, TIMELESS, RFC2, TMA7,
TXN, CWH43, MED31, PGRMC1, AADAT, ARPC1B, HK1, TPI1, TUBA4A, SUPT6H, XPC, RMND1, ERN2, UBE2H, RAD50, GGT5, POLR2J3, TREH, CAPZA2, UBE3C, ATP6V0C, RBBP7, TRAPPC2, PRDX1, RABGGTB,
TAF5L, CACNA1B, SEC61G, TMF1, MSH6, PRPF3, SRP54, YJU2, STX5, SLC9A9, TUBA3D, PIGQ, POLR2J, AMPD3, MYH4, OPLAH, ATP2C2, PEX5, PIK3R4, CANX, RUVBL1, DYNC1H1, CDK18, NFYB, IQGAP1,
LCLAT1, SLC38A11, ARF6, CDC45, SNX1, SORD, SMARCA4, ABCC3, PSME4, IDE, EIF2A, ATP6V0A4, EXOC6, SLC15A4, SURF1, CYB5B, POMP, PEX11A, IARS1, PISD, RNF103-CHMP3, ARPC1A, PPP2R2D, GNA13, ACER3,
ALDH1A1, MTG1, RPS14, TTI1, KYNU, CNOT3, ARPC5, AP2M1, DPP6, VARS1, SMARCAD1, PNP, BOLA2B, CRY2, UBE2NL, BUB1, MYBBP1A, MON1B, BLMH, ACO2, GTF2E1, TVP23B, SLC30A7, SMARCA1, LIPT1,
SMC1A, GRPEL1, THNSL2, PPP2R5C, PSMD7, CDC7, RPL30, NUTF2, HELLS, WDR33, MCM4, PRKAB2, TOP3A, VPS25, TLDC2, GYS2, SIRT1, GGT7, GDA, GPX8, PRPF31, RPL36A, TOMM20L, VPS39, DDX12P,
HIP1R, USP46, VPS29, NAA20, ZDHHC13, MIPEP, HSPA1A, LSM2, ALDH18A1, RIOK2, ARPC4, UBE2G2, TMED4, TMEM87A, RPS7, TALDO1, PPP2R2C, TWF2, CAB39L, SEL1L2, MYH2, DNA2, AK2, HSPA1B, RPL36,
RNGTT, FAP, GNAI2, HSP90AA1, ERMP1, USP7, TEAD3, CNOT9, TMA7B, PTRH2, FBXL20, SDHAF2, TIMM9, MRPL4, INO80C, SLC12A9, TMED9, SH3YL1, EXOC4, PSMC6, PAFAH1B1, PPTC7, DBNL, MAPK3, LPGAT1,
UBE2N, IPO8, XRN1, FPGS, NXF3, HAGH, AARS1, ENPP2, MYH8, MRPS14, ARHGDIB, EIF2B5, PRDX2, VPS45, NPC1, RPL39, TMEM87B, ABHD11, CHKA, CDC37, ATP9A, DNPEP, RBSN, ABCB7, SRPK2,
SUPT3H, MYH11, IGHMBP2, ACSL5, BOLA2, IAH1, GFM1, GGT2P

Study: GSE18644
